Gene list: LJP005 BT20 3H-trametinib-3.33
Species: Homo sapiens
Database: Enrichr library LINCS L1000 Chem Pert
Set type: genes differentially expressed after treatment with a drug or compound
Resource: https://clue.io/

Up-regulated or higher (3):
- CREB1 (cAMP responsive element binding protein 1)
- EFNB2 (ephrin B2)
- GNA15 (G protein subunit alpha 15)

Down-regulated or lower (33):
HBEGF MX1 NNMT DCLK1 ALCAM CHGB C7 DUSP4 NEFH MAFF EGR2 SNAP25 SOX9 CD200 MGP DKK1 DNAJC12 AEBP1 G0S2 MYC STMN2 GDF15 NR4A2 LUM PHLDA2
FOSL1 IER3 PHLDA1 AGTR1 DCN THBS2 GAL CEACAM5
